Gene set: CRCGN009_HEPG2_24H:C15
Species: Homo sapiens
Database: Harmonizome dataset Carcinogenome Chemical Perturbation Carcinogenicity Signatures
Description: thioacetamide 10.1 um perturbation at 24 h in HEPG2 (Carcinogenome)
Set type: small molecule perturbation
Association: gene-small molecule perturbation associations by differential expression of gene following small molecule perturbation
Measurement: gene expression by L1000 assay

Increased expression (30):
- STIMATE (STIM activating enhancer)
- LCN2 (lipocalin 2)
- PEX11A (peroxisomal biogenesis factor 11 alpha)
- MAP7 (microtubule associated protein 7)
- INPP4B (inositol polyphosphate-4-phosphatase type II B)
- BACE2 (beta-secretase 2)
- E2F2 (E2F transcription factor 2)
- VAV3 (vav guanine nucleotide exchange factor 3)
- GPATCH8 (G-patch domain containing 8)
- ADGRE5 (adhesion G protein-coupled receptor E5)
- CARMIL1 (capping protein regulator and myosin 1 linker 1)
- P4HTM (prolyl 4-hydroxylase, transmembrane)
- HERC6 (HECT and RLD domain containing E3 ubiquitin protein ligase family member 6)
- INTS3 (integrator complex subunit 3)
- VGLL4 (vestigial like family member 4)
- MSRA (methionine sulfoxide reductase A)
- CBR3 (carbonyl reductase 3)
- IKZF1 (IKAROS family zinc finger 1)
- TIAM1 (TIAM Rac1 associated GEF 1)
- RRAGA (Ras related GTP binding A)
- CCL2 (C-C motif chemokine ligand 2)
- EPN2 (epsin 2)
- EVL (Enah/Vasp-like)
- COPS7A (COP9 signalosome subunit 7A)
- UBQLN2 (ubiquilin 2)
- TSPAN6 (tetraspanin 6)
- NOSIP (nitric oxide synthase interacting protein)
- TBP (TATA-box binding protein)
- GPER1 (G protein-coupled estrogen receptor 1)
- SLC15A2 (solute carrier family 15 member 2)

Decreased expression (20):
IARS2, ADI1, ZMIZ1, ATP6V1D, HACD3, OXA1L, C2CD5, KDM3A, CSK, RBM15B, LDHD, EXT1, RPIA, FGFR4, KREMEN2, TLCD3A, PCNA, ZNF586, PHF1, LRP6
